Organism: Homo sapiens
Source: Enrichr library RummaGEO DrugPerturbations 2025
Set type: genes differentially expressed after treatment with a drug or compound
Resource: https://rummageo.com/

Up-regulated or higher (438):
ABCA1, ACE2, ADAMTS17, ADARB2, ADAT2, ADM, AFF1, AFF4, AGAP5, AHCYL2, AIM2, AKAP9, ALPK3, AMPD3, AMY2B, ANKK1, ANKRD49, AOPEP, ARFGEF2, ARFGEF3, ARHGAP24, ASH1L, ATP6V0E2, ATXN1, ATXN1L,
ATXN7, AUTS2, AVL9, BANK1, BAZ2B, BDP1, BMP8A, BOD1L1, BRPF3, BRWD1, BTN3A3, C10orf67, C1orf54, C1R, C1RL, C1S, C3orf62, C6orf62, CA6, CACNA1A, CALCOCO1, CBFA2T2, CCDC144A, CCDC146, CCDC149,
CCDC17, CCDC194, CCDC30, CCDC39, CD36, CDC42BPA, CDK19, CELSR2, CFAP44, CFAP61, CFB, CHD6, CHRND, CLCA2, CLDN15, CLEC2D, CLHC1, CLIP1, CLIP4, CLK4, CLSTN3, CMYA5, CNTD1, COG3, COL4A5,
CPEB3, CPEB4, CPT1B, CREBZF, CRYAB, CTAGE8, CTSF, CTSK, CXCL14, CYP1B1, DAPK2, DENND4C, DLX1, DLX2, DLX5, DNAH12, DNAJC27, DNHD1, DOP1A, DRICH1, DSC3, DSG1, DST, DUOX2, DVL3,
DYNC1LI2, EBLN2, ECHDC2, EDEM1, EEA1, EHF, EIF2AK2, EIF4A2, EIF4G3, ELK4, ERCC5, ERO1B, ERV3-1, ERVW-1, EXPH5, FAM117B, FAM227A, FAM228B, FAM241A, FAM76B, FAM90A11, FAN1, FAXDC2, FBXO25, FBXO32,
FBXO4, FGF7, FIBIN, FNIP1, FOLR3, FOXR1, FSTL4, FXYD3, FZD6, GABRE, GAGE1, GALC, GALR3, GAN, GARNL3, GBP1, GBP2, GCC2, GFOD1, GJB6, GLCCI1, GLS2, GNL3, GOLGA3, GOLGA4,
GOLGA6L9, GOLGA8B, GOLGA8N, GOPC, GP1BA, GPHRB, GPNMB, GPRIN2, GPT, GRHL1, GSAP, GSDMB, GSTM2, H3-7, HAP1, HAPSTR1, HAS3, HEATR9, HECA, HECTD4, HERC1, HERC6, HIPK1, HIPK3, HLA-DMA,
HLA-DQB2, HMBOX1, ID4, IFFO2, IFI16, IFI44, IFIH1, IFNE, IFNGR1, IFT27, IGFBP3, IGIP, IGSF9, INO80D, IQANK1, IVNS1ABP, JHY, JRKL, KAT6B, KCNMB3, KHDC4, KIF26B, KLHL9, KMT2C, KRABD2,
KRT10, KRT82, KRT84, LATS1, LGALSL, LIAS, LIG4, LIN7C, LMBRD2, LPAR6, LRP11, LRRC37A3, LRRC39, LRRC8B, LRRC8D, LSM8, LTB4R, LTV1, LY6G5B, LYST, MACF1, MAF, MAFB, MANBA, MAPK10,
MAPKAPK5, MARK1, MASP2, MATN2, MBTD1, MCC, MDM4, MEF2A, MEFV, MFSD6, MOSPD2, MPPE1, MTHFR, MTX3, MUC20, MX1, MXRA5, MYH3, N4BP2, N4BP2L2, NAPB, NBPF12, NBPF14, NBPF19, NBPF26,
NBPF8, NCOA6, NDUFA2, NFAT5, NFKBIZ, NHLH2, NIPAL2, NKX2-3, NMNAT3, NOXRED1, NPIPA2, NPIPB13, NPIPB4, NPIPB5, NPIPB7, NSD3, NTN4, NUFIP2, OAZ3, OCIAD1, OPHN1, OR52N5, OR9H1, OSBPL2, OTUD1,
PANK3, PAPLN, PAQR6, PARD3B, PARP14, PARP9, PARVG, PATL2, PBXIP1, PCMTD2, PDCD4, PDPK1, PDZD2, PEDS1, PHACTR4, PHC3, PKDREJ, PLAC8L1, PLVAP, PMFBP1, PMP22, PNISR, POLK, POTEB3, PPFIA1,
PPM1K, PPP1R12B, PPP1R15B, PPP2R2C, PRICKLE2, PRKN, PRPF38B, PRPF40B, PRSS27, PSG4, PTGES3L, PTPN21, PTPRZ1, PXMP4, RAB11FIP2, RAB2B, RABGGTB, RAD52, RAET1E, RAET1G, RAG2, RALGAPA1, RASSF6, RASSF9, RB1CC1,
RBM15, RCAN1, REC8, REL, RESF1, REV3L, RGPD2, RHCE, RHPN1, RICTOR, RNF213, ROS1, RSAD2, RTP4, RYR1, S100A9, SAMD11, SAMD8, SCAPER, SCGB2B2, SCYL3, SETD5, SETDB2, SHC3, SLC22A23,
SLC23A1, SLC25A27, SLC26A11, SLC26A6, SLC5A3, SMIM29, SMPDL3B, SNX32, SOD2, SOS2, SOWAHC, SPATA31H1, SPINK5, SPINK6, SPOCK1, STAT2, STEAP4, STX16, SULT4A1, SYNE2, SYNPO2, TACC2, TAS2R3, TDRD6, TELO2,
TENT5A, TGFBR3, TIA1, TIGD1, TLX2, TMEM161B, TNFSF15, TNKS2, TNNT2, TOGARAM1, TP53INP1, TPRG1, TRAPPC13, TRIM22, TSHZ2, TTC14, TUBB, TUG1, TULP4, TYW2, UBAP1L, UBN2, USP34, UST, UVSSA,
VLDLR, VPS13B, VPS13C, VPS13D, WAC, WASL, WDR31, WNT3, WRN, XIAP, YJEFN3, ZBTB34, ZCCHC2, ZCCHC8, ZDBF2, ZIC4, ZKSCAN1, ZNF117, ZNF121, ZNF138, ZNF25, ZNF274, ZNF276, ZNF311, ZNF418,
ZNF483, ZNF532, ZNF605, ZNF621, ZNF678, ZNF770, ZNF791, ZNF844, ZNF846, ZNFX1, ZSCAN30, ZSCAN9, ZZEF1

Down-regulated or lower (1508):
ARFGAP2, SYDE1, POLR2C, CXCL8, SLPI, PBK, SIMC1, MLEC, ZFP1, BARX1, APRT, RNF7, NDUFA11, TBC1D31, ATP5MC3, CCNJL, GCN1, SET, DCTN1, UBE2I, MUSK, ASIC1, UQCRC1, P3R3URF-PIK3R3, HEG1,
PXDN, CDT1, KIF2C, FOSL1, CYB5R3, ITM2C, TUBA1C, PPP1R7, IFRD2, NHERF1, PSRC1, TIMM13, PSMB4, FADS2, XPO6, PNKD, KLHL25, LAMTOR4, TIMELESS, GPR176, PIH1D1, ITGBL1, RFLNB, B3GNT3, ELOVL2,
RPS6KA4, LMCD1, UROD, FOXM1, SPDYE17, PGP, CLN6, TMEM184B, HNRNPA1, CD276, SMPD4, ACAD9, PSAPL1, CERS2, AP1B1, STAT4, RPL15, FSTL3, MANBAL, UBL5, UNC119B, EIF3I, LMNB2, NCAPH, THTPA,
SEC13, MRPL4, AKR1B1, AKAP12, NMRAL1, MRGBP, NANS, EPS8, OGFOD2, CNRIP1, MPP3, SMYD2, NCKIPSD, SLC66A2, MEA1, MITF, FLOT2, GNAI2, OLA1, GPC1, SMARCD2, TRABD2A, FAT4, SLC25A3, HUWE1,
CSPG4, MRPL21, GSTA1, KCNMB4, CAV1, CCT4, S100A2, TMT1A, ATP5ME, CD99L2, RPL14, ANPEP, PGAP4, PAFAH1B3, EPHA1, ARHGEF16, NPM3, GSTO1, PFKM, RHOD, TLE5, RPL7A, DTD1, ASF1B, NUDCD3,
INCENP, CLIC1, STOML2, BEX3, GNL1, TOP2A, ANKS6, PLPP2, PTPRA, S100A13, YARS2, ZBED2, DPF1, MRPL52, NECAP2, RPL22, DTYMK, GLUL, H2BC11, TBL3, RHOB, CLTB, COPE, TMA7, KANK2,
FAM171A1, HDLBP, INF2, NIPSNAP1, ABRAXAS1, KRT6A, SLC8A1, SPINK4, MAP2K3, ENPP1, MCM7, TSPAN2, TRNP1, ACO2, DPP3, RASIP1, ELAC2, CLEC1A, KLHL4, TLCD1, TUBG1, ZHX3, ROMO1, NUSAP1, TGFB1,
NDUFAB1, SLC25A11, ABHD11, FASN, GPR3, RPS7, EEF1B2, OTULINL, BLOC1S1, LYRM4, PEX10, ARMCX6, NT5E, OPN3, AURKA, PNPLA6, RPL19, NOCT, C19orf33, ADGRB2, RPS9, RBBP7, UNC45A, CD151, SACK1A,
MRPS34, AP2S1, URM1, ALDH3A1, RNASEH2A, TELO2, RPSA2, CDCA4, LSM4, GTF3C5, F2R, BCKDK, EIF4A1, UBL4A, APOH, SLC16A14, CIB1, TRIM43, NCOA3, SOAT2, AGR2, KAT2A, ETFB, SLC25A10, RMI2,
MOSPD3, RPS20, FKBP1B, TYRO3, TBC1D22A, MAP4K4, NDUFB10, CALM3, TRAPPC2L, MRPL30, PDLIM2, CARM1, VKORC1, MS4A3, NPM1, SUCLG1, GALNT14, PSMB3, SNX8, SEC11A, SLC19A1, MAD2L1, ATG4B, TRIM32, CENPU,
THOC3, DCPS, SSNA1, AMDHD2, DHCR7, DGUOK, SLC25A5, TBCD, NCDN, DNAJB5, MYO1D, UGT1A10, TRIP13, HNRNPAB, GPS1, PTCH1, RDM1, CNN2, NKX3-2, TSEN54, RPL7, NUMBL, CENPW, C6orf52, STING1,
TP53I11, TSPAN5, DIABLO, SGCE, ATG7, PLEKHO2, KIF20A, PDPN, APEH, ADRA1B, TIMM10, HNRNPA3, BTN3A3, SERGEF, BIN1, ACTN1, DOLPP1, ATOX1, GSN, PAQR8, SLIRP, PRMT5, SWI5, ANP32B, SCLY,
PDHA1, COXFA4, DCLRE1B, FBXO43, CCNF, POC1A, MAD2L2, ANXA6, MGMT, GPR153, SRP14, SIVA1, EPN1, NPTX1, SALL2, CFAP300, SLC37A4, SLC25A15, WFS1, FAM81A, SRGAP2, ARF1, CTNNAL1, ARL6IP1, P3H2,
DRG2, HMGA1, PGRMC1, B4GAT1, CD83, NPC2, PUF60, ITGB1BP1, ADCY1, TXN2, CYB561D2, PTDSS1, ELFN2, RHOC, ALDH18A1, NAXE, PPM1G, ALDH7A1, TBC1D10B, SHMT1, PPIH, DNAJC10, SLC25A22, NOXO1, PSENEN,
EGLN2, PPP2R1A, TIMP1, LOC112694756, MTFP1, POLR3GL, EEF1G, FAM50B, ACOD1, MYL6, CDK4, LYPD5, LMNA, RAB43, MVK, BAX, MAOA, SOAT1, FADD, GPN3, SLC27A4, NAV3, PHACTR3, SLC35F3, TMED3,
VSTM2L, PTDSS2, RPL6, LIPG, DHRS11, PRDX4, MYH9, PPIB, TIMP4, CHMP6, DAD1, RPS12, KCNN4, ABCB8, TOMM34, PRAG1, KDELR1, MAD1L1, ARHGDIA, CDCA7L, NSG1, KRT7, NDUFA13, PRC1, EDF1,
SNRPB, TANK, NCEH1, ADORA2B, SNF8, POLD1, HINT2, TUBA1B, JPH2, FLRT2, CDCA7, SS18L2, HACD1, LIMK1, STUB1, MMAB, SLC48A1, METTL21A, DEDD2, AKAP13, TPI1, KBTBD8, TBC1D13, MPC2, TRAIP,
TREM2, CALM2, GTSE1, CAMK2B, UBE2N, ELP6, NIPAL3, MAPK3, RPN1, INTS4, ELOF1, SLIT2, SCRN1, COTL1, VARS1, U2AF2, PRPSAP1, NRF1, SEC14L2, GPRC5B, SNRPD2, FGFR1, RPUSD4, AHDC1, FIBP,
UQCR10, MBOAT2, EFHD2, ALKBH4, CCBE1, RPS3A, SPRR4, GNAO1, DENND2A, DNER, SCCPDH, DGLUCY, SHF, PSME2, XYLT1, EEF1A2, TMEM14C, KHSRP, KEAP1, CDCA2, NEIL3, COPS6, C11orf98, UBE2O, PSMB5,
SOST, MCM5, FJX1, PSMB6, PRELID1, RRP9, YWHAE, FDX2, NUDT16L1, BMP4, LSM7, NUP188, ADISSP, OST4, ISL1, FBXW9, MED24, C11orf24, AARSD1, ST3GAL1, POLDIP2, NDUFC1, FZD2, ARL4A, VSIG10L,
AURKB, TMCC2, HMOX1, PRDX5, VDAC2, CKS2, SLX9, THAP7, SLC44A2, ENO1, KARS1, SLC39A1, KXD1, ATP5F1A, FN3KRP, GTF2H2C_2, FARSB, FDFT1, RPL36AL, TENM3, MRPS24, PROCR, SSR3, PCOLCE2, CKAP4,
EIF3K, TK1, RAB20, ACLY, LGALS1, CFAP46, CUL4A, ALYREF, COPRS, NT5C3B, MRM3, TMEM54, CEP55, AKT2, SLC2A6, LRRC20, KCNMA1, MBOAT7, BOK, ARL6IP4, CDC42EP3, HMCES, FABP5, TRIM47, TRIP6,
GABARAP, PDCD5, FLNC, MARCKSL1, TIMM22, DDB1, AAAS, DDTL, REXO2, SNRPA, ST6GALNAC5, ATP5MF-PTCD1, ITPA, PLPP1, BZW2, NOP10, ANXA11, GNB2, PFN1, TOX4, AKT1, DIAPH1, TANGO6, SPATA33, MIMS2,
TAB1, PEBP1, CBX2, PRPS1L1, TOMM7, MRPS16, FIS1, SNRNP200, TPM2, RBM42, BCL2L1, TMEM106C, GATD3, ISCA2, MT2A, SNCB, VAT1, ABCC4, WDR54, RAN, SNX17, RTRAF, RHPN2, EFHD1, PARK7,
EMP3, NCAPD2, LMNB1, NAGA, COX5A, ICMT, PAQR4, ATP5MG, SPC24, GAS2L1, SELENON, CYBA, NTHL1, DDB2, AK1, DDAH1, CCDC124, TOP3A, LSM10, SRSF9, AXL, LMAN2, PDK2, CDC25C, ANO1,
C19orf53, CAMK2N2, BAHD1, ITGA5, ENTPD8, CEP70, DNAJC18, ODAD3, CARHSP1, ANKRD1, IPO5, CENPV, PRMT2IP, MRPL51, BUB1, PPA1, KIAA2013, LSM2, NEDD8, KCTD17, PTMA, SEPTIN9, STIL, HMGB2, GNG5,
MRPL37, EIF3G, MAZ, TSKU, DPF2, PRCP, MAGED1, BEST2, PTTG1, FBN1, CENPO, ADAMTS1, PIMREG, PARL, ZDHHC12, RAI1, GRWD1, SAP130, INAFM2, MYO1E, SCARA3, PRADC1, CCDC85C, LIMD2, NEFL,
QARS1, ARHGAP19, KCNS3, PDXK, SLC43A3, RPL35A, IQCJ-SCHIP1, BANF1, SNRPC, TAX1BP3, SAMD5, SLC25A39, SPAG7, CDKN2C, ANP32D, WDR18, DPEP3, TMEM256, FUCA2, GNPDA1, TUBA4A, BAD, IMPDH1, GCAT, B4GALNT1,
LY6G6F, MRPL23, KRT13, SECTM1, CENPM, SUMO2, COLGALT1, ARAP3, UBTD1, ILK, CANT1, TMEM200B, TM4SF1, RPLP2, BAIAP2L2, MYL12B, TIMM17B, MMP2, TMT1B, SCGB3A2, HRNR, PRKD2, ARPIN-AP3S2, NAA38, RNF26,
SDHA, ABHD12B, NME4, H3C7, TRAF7, PCBD1, OGDH, RHOA, TEAD2, RAB13, KDR, SEC24D, FSTL1, SLC6A8, ACD, UNG, CD1D, LRRC8C, TAF6, ARPC1B, SOD1, IGFBP6, C1QL1, TMEM109, ELOVL4,
RPS23, EPB41L2, ANO10, MRPL48, HAUS7, CASP1, RPL17-C18orf32, HOXA10, PPIA, SEC23A, CDH11, TTC31, DYNLRB1, OAZ1, PCBP2, SH3D19, KCNJ5, SRPX, SLITRK5, ASL, TACO1, PLIN3, MCRS1, UBA52, TUBB4B,
B4GALT3, HAX1, PROC, CTDNEP1, PES1, MSANTD3, RAVER1, IVD, RITA1, SLC29A1, TIMP2, TWF2, RAC2, LYPLA2, DCAF7, CDC20, HASPIN, FKBP4, RACGAP1, RPS16, RARA, TSPAN17, KDELR3, ITGB5, RAB1B,
RUVBL2, GMPR, JMJD8, GAPDH, NTMT1, RABAC1, PDIA4, CYP1A1, DBNDD1, NR1H3, PYCR3, EHD4, NPRL2, CLPP, ELP5, NCLN, CHSY3, GSTP1, PPME1, NLE1, SSR2, PHF19, LDHB, EPCAM, ACAA2,
PPARG, ARHGAP23, RPS4X, COCH, KPNA2, HTRA2, SDC3, CTNS, FBXL18, RPS8, ERI3, CKB, FURIN, CLDN11, THOC5, NR2F6, SLC2A4RG, RPLP1, PISD, MECOM, MATN3, CUX2, POLG2, PDE4A, CAPN1,
SND1, AFAP1L1, PREB, HJURP, NAP1L1, ANK1, NHP2, ERCC2, RPS10, CHPT1, TXNDC17, SELENOH, POLDIP3, VIM, EPHA2, GOLT1A, DIAPH3, POLR3H, PEG10, FLNA, POLR2E, MTARC1, CD59, CHST14, ARRB1,
NOC2L, SLC16A9, ZNF474, NDUFAF8, FAM131C, GSK3A, TLN1, NDUFS6, FTL, MRPS2, PLS1, ALPP, HSPBP1, QTRT1, GNG11, RPS19, PSMD8, NDUFA9, DPYSL3, CHLSN, BOLA3, DOK7, HAUS8, CHCHD2, GPANK1,
PMF1-BGLAP, ERGIC1, CPPED1, MDC1, MTMR4, MAGED2, RPS14, LAS1L, AP2A1, RPL8, CDC45, RRM2, BAIAP2, IDH3B, DBN1, ST3GAL4, RFT1, RCC1L, RPL37, MRPL43, TBC1D1, IRAK1, TUFM, ZNF341, SLC35B2,
PUSL1, DAB2, FAH, ACAA1, SCAF1, IL12RB2, DPP9, CARD19, GLI2, PARVB, C1QBP, CLUH, LARS2, PTPMT1, EIF3L, UBA1, MPDU1, CSK, EPHB2, MRPS27, CSRNP1, DNAJC9, ARHGAP45, POMGNT2, BAG6,
GALE, TMTC4, INTS1, SPINDOC, ISOC2, GNE, RPS3, MAPKAPK3, POSTN, PPP2R5D, IGFLR1, DAGLA, EHD1, RBM38, GEMIN4, OXA1L, SNX29, TMEM156, RPS25, GET4, ZNF488, MYL6B, TAC4, SAC3D1, ESYT1,
NDUFA12, ARHGDIB, POTEF, THEM6, CKAP5, DDX49, STX5, C12orf75, MOCS1, TNFAIP1, NDUFB8, PRXL2B, NDFIP1, TUBB2A, IKBIP, FRMD5, TTLL10, HROB, SNU13, CLU, MRPL24, CD63, AP2B1, RPS13, TEAD4,
KIFC1, ANLN, PON2, NABP2, MVD, TMUB1, TALDO1, AURKAIP1, FBXO44, NANOS1, FPGS, RPS6, CDKN3, NME1, CYP2S1, MRPL53, DEPDC1B, NME2, NDUFB2, PTGES2, IGF2, RGMA, DCAKD, TYMS, CHST3,
RPSA, MRPS15, RPL27, VSIR, RSL24D1, CMTM7, UBE2M, CCNB2, MSN, DISP3, SUCLG2, TACC1, PLLP, GFUS, KCTD5, EPHB4, TMED9, SGCB, ANXA5, CSNK2B, ABHD4, CD274, TSPAN15, MAP2K1, SEC61A1,
AFAP1, AIF1L, TNS2, ANKRD33B, SRXN1, STMN1, EEF1D, AP1M1, NDUFAF3, WDFY1, RASAL1, HPRT1, ANXA2, GALNT10, SLC25A23, PTGS1, KCNJ12, DMKN, MYORG, TXNDC5, NECTIN3, UQCRQ, CAVIN2, TMEM98, SCAMP4,
KRT5, TUSC3, POP7, RPL35, PDZD11, DHCR24, CIP2A, FGF12, PPP1CA, EIF3C, KCNK5, ABLIM3, RPL27A, NFYA, EARS2, RAB17, NRP1, FAM241B, MRPL17, UQCRC2, RAD54L, TECR, PAK4, APOC1, KIAA1549L,
ENOPH1, RPS28, HEBP1, CSTF2, RPL5, MICOS13, SNRPN, RHNO1, RACK1, ARF5, FANCG, PAX6, ASAP3, KRT8, SEC23B, SYNPO, RFXANK, MISP, TUBA1A, RPL11, UXT, CKS1B, ELOB, ACOT7, C1orf122,
GMPPA, MSRB3, ARSI, SACK1D, H2AX, PTGR1, PDGFRL, SAE1, HMMR, CENPX, MAPRE2, PELP1, PRR5L, ATP5MC2, SLC38A5, SEPTIN11, VPS25, PTBP1, SGO1, USP11, HYLS1, EXOSC4, VOPP1, UFC1, SH3GL1,
NEK6, NDUFB11, GOT2, DYNC2I2, CDK5R1, CHMP7, PRMT3, ATPAF2, DNPEP, HSD17B11, NACC1, ALG1, CDH24, RAD51, STK25, SLC25A1, NENF, TNFRSF8, POLR2L, FDXR, CDK2, UBE2Z, BCAT2, PSMF1, FOXRED1,
ZRANB3, SFXN4, ATP13A2, DGKG, AKR7A2, AGPAT2, SURF4, SHPK, PDZD2, WDR5, REXO5, MRPL11, GJA3, PPY, PRMT1, GLRX5, WNT7A, FUOM, RAB34, ENTREP3, TIMM50, SSU72, NDUFA10, HNRNPC, HADHA,
GARIN5A, HDHD5, MED16, MMS19, KRT80, NEMP2, ANKRD2, PRKCSH, CDCA5, NFU1, DNAAF3, NLN, TFCP2L1, HDGF, CCNB1, MRPS5, ANAPC11, ELL3, ZNF511, METAP2, DKK3, TBCB, JPT1, YBX1, POLR2J,
PRKCA, FMNL3, SCNN1A, IL31RA, ALDH1B1, TCF19, VPS52, G6PC3, PXMP2, ARPC2, ESPL1, FARP1, SUPT3H, HIPK2, FBXO2, FBL, CUTA, SELENOW, HDAC3, NDUFA3, PHB2, DPH5, STEAP1, TRIM14, TAGLN2,
PPP1R14B, COX7C, SUV39H1, KNSTRN, EBNA1BP2, RPL18, OGFOD3, KATNB1, NUP205, MRPL12, RNASEH2C, CS, RAB5IF, GYS1, FBN2, SQLE, ALDOC, SNRNP70, KYAT1, TDP1, NUTF2, SEM1, DDX54, FKBP5, ARL3,
LNP1, BLVRA, SERF2, AP4M1, PA2G4, MTX1, TACR1, IDH2, AMACR, PGAM5, ATP5PD, NEDD4L, EIF3F, RERG, RUVBL1, CDH2, VPS26B, CMBL, SERF1A, TMEM208, POLD2, MRPL36, TRMT2A, NRM, APH1A,
VIPR1, PFKP, UQCRB, PDAP1, ERP29, PHB1, TUBB, SYNC, UBE2S, CYB561, JADE1, ACTR1A, AGBL5, STT3A, POLR3K, CDCA8, CACNG4, SHISAL1, MRPL58, LASP1, CDK1, POTEC, LRP5, ANAPC15, CHID1,
NTN1, TFPI2, PMPCA, TSR2, KRT18, TMEM183A, HPCAL1, SAMD4A, GPAA1, NACAD, SPATA24, FSCN1, CCM2L, GRHPR, CAVIN1, CENPH, SNRNP25, MDH2, PIK3R2, MLST8, ATP5F1D, AP1M2, DGCR6L, KCNIP3, ARHGAP29,
USP35, SLC25A35, NXPH4, RPL23, WNT5B, COMMD4, UBE2J2, ATP5MC1, GAMT, HYI, PSMG1, RPL23A, MAP2K2, SEC14L1, POLE4, CISD3, GSTM3, RCC1, AMBRA1, KIF1C, SFRP1, COASY, SFR1, C1orf115, NUP93,
TRPT1, ZBTB7C, RPL9, EXOSC7, CFAP20DC, COX4I1, UQCRH, PRPF8, SSRP1, KLHL18, CCT7, NSDHL, PEPD, PCDH18, EIF5AL1, REPS2, RPL38, IMPDH2, MICOS10-NBL1, TRMT112, CNBP, PLEKHA6, PSMD9, FARSA, ZNF804A,
ATP5F1E, BCL2L12, TMSB10, HM13, TRIM28, RTEL1, PRDX2, NCAPG2, RASSF7, TMSB4X, MSMO1, TPX2, GPX4, DYNC1H1, WIPF1, R3HCC1, COPS3, ZWINT, SIK3, CDA, STMN3, SALL1, GFOD2, KHDRBS1, MYOT,
PRTG, EIF4H, RPL34, RANGAP1, CACNB3, BIRC5, PIGU, RPL18A, TENT5B, PPP1R3A, PGM1, PELO, RFC2, LCK, PLK1, EIPR1, UBE2D2, EHD2, TNNT1, EFEMP1, GPX2, RALGPS2, SPRYD4, LPAR1, CENPS-CORT,
IPO4, MTCH1, ADD2, NDUFV1, SGTA, RTCB, FDPS, KLHL22, NRG1, PAGR1, RPS15, PCYT2, COX6B1, CPNE1, SAMD1, LAGE3, TUBGCP3, DRAP1, PANX1, BCAP31, ATP5F1B, IDH3G, FEN1, ERG28, RGS19,
RPLP0, PRSS35, TKT, STX10, ORMDL2, NUBP2, RAMP1, GBX2, HNRNPUL1, AHCY, LTA4H, TEDC2, OVCA2, PON3, ZNRD2, SEMA7A, TUBB6, EDC3, GRAMD2A, PTOV1, TSEN34, KRT6C, CCNA2, COMMD1, CAPNS1,
LSP1, BMP5, SPOUT1, THOP1, CDC42EP4, NUDT1, NDUFB9, GLDC

Gene list: GSE148321,GSE169423 2 V 1 PALMITIC ACID HUMAN
Study: GSE148321, GSE169423
